Organism: Homo sapiens
Source: Enrichr library RNAseq Automatic GEO Signatures Human
Set type: genes differentially expressed between conditions of a GEO RNA-seq study

Up-regulated or higher (250):
TMEM258, SEPSECS, MGST1, MTO1, MRPL49, PTBP2, NOC3L, UBE2Q2, PSMC1P1, PWP2, NGDN, HARBI1, RSL24D1, IMP3, SUCLG2, TVP23B, SSR1, WASF1, USP13, MTHFSD, FASTKD2, SRSF7, KAT14, TEFM, MRPS16,
SEC11C, HSBP1, RHEB, TNFRSF19, MAGT1, EMP3, SELENOK, NIT2, LIN52, USP51, TRIM37, KRT7, PSMA6, METTL8, SNRPG, SLIRP, MMACHC, MIX23, COPS3, PFN1, RBMXL1, BUD23, XYLB, VBP1, TYW2,
C12orf43, TMEM144, CD109, ATF1, TMEM38B, RAD54B, RPIA, UBA2, TSN, RPRD1B, SSR3, RMI2, CKAP2, TRDMT1, CMSS1, BATF3, NAP1L5, SINHCAF, PPP1CC, FBL, MPHOSPH6, RAP2C, INPP1, ERH, RBBP5,
THYN1, CEP95, TIMM17A, ATG3, SHLD2, CDCA7L, DUSP10, POLR2F, SPRYD4, CETN3, APTX, ARL1, NPM1P25, GAS2, AIF1, PRPSAP2, MRPL30, PDE12, METTL2B, API5, PET100, TFAM, CASP1, AIMP2, STAG3,
C5orf63, TIMM8A, ADSL, SAC3D1, SLC18B1, RUMY2, BPNT1, ATP5MC3, LSM6, NME1-NME2, ACAA2, RP11-1035H13.3, PIK3R4, CMC2, DHX35, NEGR1, GJC1, RP11-64B16.2, TMEM39A, RP11-244H3.4, KIF4A, COQ7, PCBD1, ING3, SCNM1,
MRPS23, UBIAD1, CYCS, PMS2P2, SEL1L, CYB5B, C1GALT1C1, PPP4R1, SH3BP5, NPM1P27, NAP1L4, C1D, GGCT, TTC1, YWHAH, PSMA3, CHCHD1, ZNF22, NUP43, ARL6, PTMAP2, ZNF57, GOLT1B, GALNT7, EEF2KMT,
FGF2, DCUN1D5, AFG2B, MRPL50, CHID1, KRT10-AS1, UTP11, PSMB2, ZNF256, TIMM22, YIPF6, MRPS21, ALG10, PSMB1, MRPL13, DEK, CKS1B, ANAPC5, LRR1, MUTYH, ELP5, CKS2, RBM3, ZNF830, TMED7,
TARDBP, MRPL32, UBE2L3, RFT1, PNPO, DUT, GCSH, SUMO3, RAD51AP1, TMEM126B, IGHV4-61, MED27, INTS12, OSTC, ERGIC1, XIAP, LYRM4, ANP32A, MTCO3P12, BZW2, TBPL1, ATP5MK, WDR77, STAP1, AC022182.2,
MED18, TOPORS, MRPL1, TOMM20, ARMC1, SRSF1, RP3-461F17.3, BET1, TSLIG1, ZBTB7A, CHRNA5, PIGU, MARS2, BANF1, SNRPC, PAIP1, TIMM10, MZT1, SERBP1P5, MRPS18C, TSR2, MAGOH, GP1BA, CCNB2, GTF2H2B,
ZC4H2, SNRPE, ZBTB6, SNAPC5, COX16, EIF2B2, SPG21, PDHX, DYNC2LI1, EIF1AXP1, SCO1, XRCC4, SDHAF2, PRUNE1, RPL7P23, SRP19, CTD-2574D22.6, NRM, SURF2, RABL2A, UQCRFS1, LIMS1, TOR1A, ZNF101, PFN2

Down-regulated or lower (250):
NIPA1, SIK2, MTLN, NT5C, PACS2, HAGH, IGIP, DCUN1D3, BAD, ARRDC1, ZC3H12A, SLC25A1, SPG7, TSGA10, MDP1, AMPD3, DAGLB, CCDC39, BCLAF3, FCHSD1, CPTP, BCL9L, BLVRB, MED11, ELOVL1,
SPATA20, ZNF671, ATG9A, FBXW5, RUSF1, ZNF397, TRPV1, PSKH1, ARAP1, GOLGA6L9, ABCC9, ARHGAP4, KIFC2, PUDP, RANBP9, TMUB2, RAPGEF1, RNF166, NAGLU, TMEM143, NDUFS7, FAM168B, ZNF776, EME2, MED15,
FBXO31, APBA3, MBTD1, PHF1, HINT2, PGS1, GIT1, TUBGCP6, FSTL3, GPAA1, LRRC14, NFKB1, TKFC, ITGB1P1, TSC2, ZNF767P, HDAC10, MIB2, RP11-1212A22.1, PLXNA3, CDK3, ARID5A, ACAD11, TCIRG1, MBOAT7,
PAK4, MARK4, ARMC9, UCK1, EFCAB13, RHOT2, MRTFA, POFUT2, RIPOR1, BBLN, PLA2G15, CRYBB2P1, CD200, GDPD5, TBC1D3B, GYS1, KIF21A, GSDMD, SYTL3, HERC2P3, BAG6, CIC, TYK2, NLRP1, OGFOD2,
PIM3, WASH2P, BBS5, HEMK2, PHF7, PLA2G6, FBXO34, CCNL2, CLIP2, NOD1, PAM, NIPSNAP3B, ZCWPW1, ACAP3, ZNF496, ZNF160, RUNDC1, APRT, POLR2J2, SELENOO, UTY, TNFRSF14, ENGASE, NUDT22, SLC38A10,
DOCK6, CCDC85C, MED16, TPST2, ZNF416, KATNIP, USP19, APBB2, ASL, PGGHG, GCSHP5, CC2D1A, SS18L1, FRMD8, NPIPA1, SNX8, SNAPC3, PYCARD, RP11-705C15.2, CEP63, LRIG1, FBXL17, TCAF2, ZNF768, TTC31,
IRGQ, PPP1R16A, KMT2B, ANKRD39, FOXO4, ECE1, EIF3FP3, RAB24, ZNF324, BTBD2, ZNF790, PPP1R12C, TBC1D3I, STRN4, SESN2, NAP1L1P1, ZBTB4, IRF3, RP11-286N22.8, RASSF7, COX5B, PAN2, UBE2Z, DCUN1D2, MAPKBP1,
RPS15, SCAP, ARMC5, FAM193B, ZNF529, IL4I1, GPX4, OR2C3, PPDPF, ARL16, PDP1, BCAP29, AGPAT4, BLOC1S4, ZBTB17, ZDHHC8, TMEM63A, ENKD1, RP11-561B11.2, TMUB1, KRIT1, PPAN-P2RY11, ORAI1, INPP5F, C14orf119,
ZNF592, PIGO, ZFP14, MLH3, PGLS, G6PD, MYORG, NOTCH1, UVSSA, MEGF8, SUZ12P1, MAPK9, SLC2A6, SAT2, CHFR, KATNB1, TRIM11, POR, QTMAN, GPX1P1, RNF216, ZNF430, NBPF19, B4GAT1, VPS11,
FAM228B, CH507-9B2.3, COG4, FBXL15, USP53, RABL2B, H2AJ, NAXD, SBNO2, E4F1, PTPRE, CTNS, ZNF76, AGAP2, MOB3C, WDR24, SMIM20, NDOR1, AACS, CABIN1, WDR59, LRCH4, SLC15A2, ASPSCR1, DVL2

Gene set: Gm15850 Gm15851 Synthetic Elongation GSE99400 2
Study: GSE99400
